Organism: Homo sapiens
Source: Enrichr library LINCS L1000 Chem Pert
Set type: genes differentially expressed after treatment with a drug or compound
Resource: https://clue.io/

Up-regulated or higher (43):
- TANC2 (tetratricopeptide repeat, ankyrin repeat and coiled-coil containing 2)
- CTRB2 (chymotrypsinogen B2)
- COCH (cochlin)
- CDK16 (cyclin dependent kinase 16)
- CCDC15 (coiled-coil domain containing 15)
- TRIM13 (tripartite motif containing 13)
- MNAT1 (MNAT1 component of CDK activating kinase)
- NAXD (NAD(P)HX dehydratase)
- C6orf62 (chromosome 6 open reading frame 62)
- SFN (stratifin)
- ATP2B3 (ATPase plasma membrane Ca2+ transporting 3)
- ADCK2 (aarF domain containing kinase 2)
- BNC2 (basonuclin zinc finger protein 2)
- ASRGL1 (asparaginase and isoaspartyl peptidase 1)
- CASP10 (caspase 10)
- TALDO1 (transaldolase 1)
- CGREF1 (cell growth regulator with EF-hand domain 1)
- FUT9 (fucosyltransferase 9)
- NRTN (neurturin)
- OGDH (oxoglutarate dehydrogenase)
- NRSN2 (neurensin 2)
- DENR (density regulated re-initiation and release factor)
- ENTREP3 (endosomal transmembrane epsin interactor 3)
- PTPRC (protein tyrosine phosphatase receptor type C)
- ZWILCH (zwilch kinetochore protein)
- CTSD (cathepsin D)
- NAP1L1 (nucleosome assembly protein 1 like 1)
- MPIG6B (megakaryocyte and platelet inhibitory receptor G6b)
- MIS18A (MIS18 kinetochore protein A)
- PPP2R5D (protein phosphatase 2 regulatory subunit B'delta)
- CD6 (CD6 molecule)
- FAM234B (family with sequence similarity 234 member B)
- PKLR (pyruvate kinase L/R)
- AP2S1 (adaptor related protein complex 2 subunit sigma 1)
- XK (X-linked Kx blood group antigen, Kell and VPS13A binding protein)
- MTCL1 (microtubule crosslinking factor 1)
- NPAS1 (neuronal PAS domain protein 1)
- EHD1 (EH domain containing 1)
- DSG2 (desmoglein 2)
- NSUN7 (NOP2/Sun RNA methyltransferase family member 7)
- ZWINT (ZW10 interacting kinetochore protein)
- GRIK1 (glutamate ionotropic receptor kainate type subunit 1)
- FERMT2 (FERM domain containing kindlin 2)

Down-regulated or lower (46):
- ALCAM (activated leukocyte cell adhesion molecule)
- IFNA14 (interferon alpha 14)
- MAPK4 (mitogen-activated protein kinase 4)
- ALDH9A1 (aldehyde dehydrogenase 9 family member A1)
- ATF4 (activating transcription factor 4)
- CPOX (coproporphyrinogen oxidase)
- GPX1 (glutathione peroxidase 1)
- IL1B (interleukin 1 beta)
- CD86 (CD86 molecule)
- COLGALT2 (collagen beta(1-O)galactosyltransferase 2)
- ATP6V1D (ATPase H+ transporting V1 subunit D)
- CD84 (CD84 molecule)
- H1-1 (H1.1 linker histone, cluster member)
- ZNF232 (zinc finger protein 232)
- BCAM (basal cell adhesion molecule (Lutheran blood group))
- ABCC6 (ATP binding cassette subfamily C member 6)
- DBI (diazepam binding inhibitor, acyl-CoA binding protein)
- GINS3 (GINS complex subunit 3)
- CPNE6 (copine 6)
- CLEC1B (C-type lectin domain family 1 member B)
- ARID1A (AT-rich interaction domain 1A)
- RFX5 (regulatory factor X5)
- AMDHD2 (amidohydrolase domain containing 2)
- ALDOA (aldolase, fructose-bisphosphate A)
- ZNF83 (zinc finger protein 83)
- KAZALD1 (Kazal type serine peptidase inhibitor domain 1)
- CALU (calumenin)
- ANGPT2 (angiopoietin 2)
- BAHD1 (bromo adjacent homology domain containing 1)
- PSMB10 (proteasome 20S subunit beta 10)
- HNRNPH2 (heterogeneous nuclear ribonucleoprotein H2)
- DDX18 (DEAD-box helicase 18)
- MELK (maternal embryonic leucine zipper kinase)
- CHD5 (chromodomain helicase DNA binding protein 5)
- BLK (BLK proto-oncogene, Src family tyrosine kinase)
- EED (embryonic ectoderm development)
- AKT1 (AKT serine/threonine kinase 1)
- CCDC25 (coiled-coil domain containing 25)
- BTF3 (basic transcription factor 3)
- AKAP13 (A-kinase anchoring protein 13)
- NRAS (NRAS proto-oncogene, GTPase)
- KHSRP (KH-type splicing regulatory protein)
- ATF7IP (activating transcription factor 7 interacting protein)
- ABHD2 (abhydrolase domain containing 2, acylglycerol lipase)
- CHAT (choline O-acetyltransferase)
- HSPH1 (heat shock protein family H (Hsp110) member 1)

Gene list: CPC006 HCC15 6H-tpca-1-10.0
